hyoscyamine
Homo sapiens, DSigDB

Evidence: expression signature from Connectivity Map microarrays

Down in HL60 cells (81):
- ABHD17A (abhydrolase domain containing 17A, depalmitoylase)
- ANTKMT (adenine nucleotide translocase lysine methyltransferase)
- ARID1A (AT-rich interaction domain 1A)
- ARPC4 (actin related protein 2/3 complex subunit 4)
- ASL (argininosuccinate lyase)
- ATP13A1 (ATPase 13A1)
- ATP5F1D (ATP synthase F1 subunit delta)
- ATP8B1 (ATPase phospholipid transporting 8B1)
- AZU1 (azurocidin 1)
- BANF1 (barrier to autointegration nuclear assembly factor 1)
- BOP1 (BOP1 ribosomal biogenesis factor)
- C1D (C1D nuclear receptor corepressor)
- CAMK1 (calcium/calmodulin dependent protein kinase I)
- CCL5 (C-C motif chemokine ligand 5)
- CDK2AP2 (cyclin dependent kinase 2 associated protein 2)
- CITED2 (Cbp/p300 interacting transactivator with ED-rich tail 2)
- CLN6 (CLN6 transmembrane ER protein)
- CSNK1D (casein kinase 1 delta)
- CTBP2 (C-terminal binding protein 2)
- CUEDC2 (CUE domain containing 2)
- DNM1 (dynamin 1)
- DPM3 (dolichyl-phosphate mannosyltransferase subunit 3, regulatory)
- EIF5A (eukaryotic translation initiation factor 5A)
- ELANE (elastase, neutrophil expressed)
- EP300 (EP300 lysine acetyltransferase)
- ERCC1 (ERCC excision repair 1, endonuclease non-catalytic subunit)
- ERI3 (ERI1 exoribonuclease family member 3)
- FBXL15 (F-box and leucine rich repeat protein 15)
- FLNA (filamin A)
- GAL (galanin and GMAP prepropeptide)
- GRK6 (G protein-coupled receptor kinase 6)
- H2AX (H2A.X variant histone)
- HPCAL1 (hippocalcin like 1)
- IPO4 (importin 4)
- ITPK1 (inositol-tetrakisphosphate 1-kinase)
- KLF13 (KLF transcription factor 13)
- LIN37 (lin-37 DREAM MuvB core complex component)
- LINC00273 (long independently transcribed non-coding RNA 273)
- LPCAT4 (lysophosphatidylcholine acyltransferase 4)
- MAP1S (microtubule associated protein 1S)
- MED16 (mediator complex subunit 16)
- MEN1 (menin 1)
- MIR1236 (microRNA 1236)
- MIR4691 (microRNA 4691)
- MLF2 (myeloid leukemia factor 2)
- MYG1 (MYG1 exonuclease)
- NDUFS8 (NADH:ubiquinone oxidoreductase core subunit S8)
- NELFE (negative elongation factor complex member E)
- NSMF (NMDA receptor synaptonuclear signaling and neuronal migration factor)
- NT5DC2 (5'-nucleotidase domain containing 2)
- P2RX5-TAX1BP3 (P2RX5-TAX1BP3 readthrough (NMD candidate))
- PCGF1 (polycomb group ring finger 1)
- PFN1 (profilin 1)
- PIK3R4 (phosphoinositide-3-kinase regulatory subunit 4)
- PLAGL1 (PLAG1 like zinc finger 1)
- PNKP (polynucleotide kinase 3'-phosphatase)
- PPP1R14B (protein phosphatase 1 regulatory inhibitor subunit 14B)
- PRDX2 (peroxiredoxin 2)
- PRTN3 (proteinase 3)
- RABGGTA (Rab geranylgeranyltransferase subunit alpha)
- RASGRP2 (RAS guanyl releasing protein 2)
- RHOG (ras homolog family member G)
- RPL36 (ribosomal protein L36)
- SDF4 (stromal cell derived factor 4)
- SF3A2 (splicing factor 3a subunit 2)
- SLC16A3 (solute carrier family 16 member 3)
- SLC2A4RG (SLC2A4 regulator)
- SPI1 (Spi-1 proto-oncogene)
- TAF10 (TATA-box binding protein associated factor 10)
- TAX1BP3 (Tax1 binding protein 3)
- TECR (trans-2,3-enoyl-CoA reductase)
- TGFB1 (transforming growth factor beta 1)
- THOC6 (THO complex subunit 6)
- TNPO2 (transportin 2)
- TRIM28 (tripartite motif containing 28)
- TRIP6 (thyroid hormone receptor interactor 6)
- TRMT1 (tRNA methyltransferase 1)
- UBE2M (ubiquitin conjugating enzyme E2 M)
- UBE2S (ubiquitin conjugating enzyme E2 S)
- UCKL1 (uridine-cytidine kinase 1 like 1)
- VARS1 (valyl-tRNA synthetase 1)

Up in HL60 cells (36):
- RPL38 (ribosomal protein L38)
- ENO1 (enolase 1)
- IER3IP1 (immediate early response 3 interacting protein 1)
- RPAIN (RPA interacting protein)
- RPS11 (ribosomal protein S11)
- MCL1 (MCL1 apoptosis regulator, BCL2 family member)
- PRRC2C (proline rich coiled-coil 2C)
- HSP90B1 (heat shock protein 90 beta family member 1)
- PGK1 (phosphoglycerate kinase 1)
- MCM9 (minichromosome maintenance 9 homologous recombination repair factor)
- WAPL (WAPL cohesin release factor)
- TXN (thioredoxin)
- RPL14 (ribosomal protein L14)
- SNRPE (small nuclear ribonucleoprotein polypeptide E)
- FBXO11 (F-box protein 11)
- MAGOH2P (mago homolog 2, pseudogene)
- SNORA29 (small nucleolar RNA, H/ACA box 29)
- UTP18 (UTP18 small subunit processome component)
- RPS10 (ribosomal protein S10)
- NUCKS1 (nuclear casein kinase and cyclin dependent kinase substrate 1)
- VDAC3 (voltage dependent anion channel 3)
- SLC39A8 (solute carrier family 39 member 8)
- ATP6V0E1 (ATPase H+ transporting V0 subunit e1)
- ANKRD12 (ankyrin repeat domain 12)
- RPLP2 (ribosomal protein lateral stalk subunit P2)
- EEF1D (eukaryotic translation elongation factor 1 delta)
- SERPINB9 (serpin family B member 9)
- EIF5B (eukaryotic translation initiation factor 5B)
- RPL27A (ribosomal protein L27a)
- TCP1 (t-complex 1)
- RPL37A (ribosomal protein L37a)
- PMCH (pro-melanin concentrating hormone)
- TRAM1 (translocation associated membrane protein 1)
- H2AX (H2A.X variant histone)
- OPHN1 (oligophrenin 1)
- EEF1E1 (eukaryotic translation elongation factor 1 epsilon 1)

Down in PC3 cells (2):
GNL3L, ZNF652
